# LJP005 HS578T 3H-mitoxantrone-3.33

Organism: Homo sapiens
Source: Enrichr library LINCS L1000 Chem Pert
Set type: genes differentially expressed after treatment with a drug or compound
Resource: https://clue.io/

Up-regulated or higher (39):
- TBX2 (T-box transcription factor 2)
- MAOA (monoamine oxidase A)
- IGFBP5 (insulin like growth factor binding protein 5)
- ALDH3B1 (aldehyde dehydrogenase 3 family member B1)
- NEBL (nebulette)
- ALCAM (activated leukocyte cell adhesion molecule)
- ADK (adenosine kinase)
- LPL (lipoprotein lipase)
- PAM (peptidylglycine alpha-amidating monooxygenase)
- NRCAM (neuronal cell adhesion molecule)
- SULT1C2 (sulfotransferase family 1C member 2)
- CP (ceruloplasmin)
- S100P (S100 calcium binding protein P)
- AKR1C2 (aldo-keto reductase family 1 member C2)
- CPVL (carboxypeptidase vitellogenic like)
- NTS (neurotensin)
- HS2ST1 (heparan sulfate 2-O-sulfotransferase 1)
- S100A8 (S100 calcium binding protein A8)
- ADRB2 (adrenoceptor beta 2)
- FZD6 (frizzled class receptor 6)
- SCPEP1 (serine carboxypeptidase 1)
- GPM6A (glycoprotein M6A)
- NREP (neuronal regeneration related protein)
- NMU (neuromedin U)
- LIMCH1 (LIM and calponin homology domains 1)
- SFTPB (surfactant protein B)
- COG2 (component of oligomeric golgi complex 2)
- DDX3Y (DEAD-box helicase 3 Y-linked)
- SELENOW (selenoprotein W)
- AQP3 (aquaporin 3 (Gill blood group))
- PKIA (cAMP-dependent protein kinase inhibitor alpha)
- KRT7 (keratin 7)
- LEPR (leptin receptor)
- ESRRG (estrogen related receptor gamma)
- CXCL5 (C-X-C motif chemokine ligand 5)
- FLRT3 (fibronectin leucine rich transmembrane protein 3)
- AKR1C1 (aldo-keto reductase family 1 member C1)
- CNPY3 (canopy FGF signaling regulator 3)
- ANXA10 (annexin A10)

Down-regulated or lower (93):
CTSK, XBP1, ESR1, MGP, ZFP36L1, ADM, RPS11, PEG10, EPB41L3, TNFAIP3, EGR2, SDC4, PIK3R1, TFAP2A, SCGB2A1, MCL1, CBR3, JUN, TIPARP, WEE1, ETS2, EIF5, TSC22D2, TGFBR3, JUNB,
SGK1, HOXA5, HES1, BTG2, FASTKD5, RGS1, DUSP6, BTG1, MYC, TSC22D1, TMEM70, RGL1, PHLDA2, IER2, FEM1C, IL32, ZFP36L2, TGIF1, CDKN1B, ABCA8, CEBPB, EDN1, KRT18, TM4SF1, RPL38,
RHOB, BAMBI, ARID5B, CDCA4, EIF4A1, HILPDA, DUSP5, CCNE2, RPP38, ZFP36, AREG, MAFF, APOLD1, EXOSC4, CCNA2, FIS1, GEM, NFKBIA, SPRY2, DNAJB1, CCNF, FOSL1, TRIB1, DDIT4, HBEGF,
ALDH1A1, LAMA3, FZD7, IER3, PLK2, THBS1, PHLDA1, SETMAR, CD24, HSPA8, ZC3H12A, NFIL3, IFI27, KLF6, ARL4C, SOX9, ZFAND5, IER5
